Organism: Homo sapiens
Source: Enrichr library LINCS L1000 Chem Pert Consensus Sigs
Set type: genes differentially expressed after treatment with a drug or compound
Resource: https://maayanlab.cloud/sigcom-lincs/#/Download

Up-regulated or higher (249):
ACAA2, ACYP1, AK4, AKR7A2, ALDH1A2, ARG2, ARHGAP26, ARL5A, ARMCX2, ATP5PD, BAMBI, BBOF1, BICC1, BIRC5, BUB1, CAPG, CARMIL1, CCL20, CCNA2, CCND2, CD48, CDC23, CDCA4, CDK1, CDKN3,
CEP55, CETN2, CFI, CHCHD2, CHEK1, CHEK2, CHI3L1, CHI3L2, CKS2, CLDN10, CMC2, COA3, COBLL1, COL5A1, COMMD10, COMMD8, COPS4, COQ2, COX7B, CPD, CSTB, CXCL11, CYP1B1, DACH1, DCAF10,
DCTN3, DCXR, DEFB1, DHCR24, DHCR7, DIPK1A, DIRAS3, DLGAP5, DOK5, DPYD, DRC9, DTL, EDN1, EFEMP1, EFHC2, EGR2, EHF, EML4, EMX2, ENC1, ERAP2, EREG, ERG28, ERGIC3, EXOC5,
FABP7, FAM171A1, FCN1, FGFR3, FKBP1B, FOCAD, FOLR1, FOXG1, FUCA1, GALNT1, GASK1B, GBP1, GCA, GGH, GIMAP4, GIMAP5, GINS2, GNAS, GNG11, GTF2A2, GUCY1B1, HAT1, HBB, HDAC2, HDDC2,
HDGFL3, HLA-DQA1, HLTF, HNMT, HOPX, HP, HPF1, HPSE, IDH2, IFI16, IFT25, IFT52, IFT57, IL13RA2, IL1R1, IL33, ITGB1BP1, ITGB3, ITGB3BP, KIF11, KIF20A, KRT15, KYAT3, LCN2, LGR5,
LOX, LRRC17, LRRC40, LTF, LY96, LYPD1, LYRM4, MAD2L1, MDH1, MED28, MED6, MELK, METTL5, MGAM, MLF1, MLLT11, MMD, MMP12, MMP7, MMP8, MRFAP1L1, MRPL40, MRPL57, MRPS16, MSH2,
MSMO1, MXRA7, MYB, MYLK, NAB1, NDC1, NDUFV2, NEK2, NME5, NMT2, NMU, NPY, NRGN, NSL1, NUDT21, NUSAP1, ORC4, PAICS, PBK, PCNA, PDP1, PDZK1IP1, PEX3, PFN2, PLOD2,
POLB, POLE2, POLR2G, POLR2I, POLR2L, POP4, PPP1R3C, PPP2R3C, PRKD3, PRKRA, PSMA6, PSMB3, PSME1, PSMF1, PSRC1, PTTG1, PTX3, RASGRP1, RBX1, RFC3, RFC4, RGS4, RHOT1, RMI1, RPRD1A,
RRM2, S100A8, S100A9, SCEL, SESN1, SF3B5, SHB, SIPA1L1, SLC25A12, SMAD1, SMARCA1, SMC2, SOAT1, SPA17, SPAG16, SPAG4, SPC25, SRR, SST, SSX2IP, STC1, STEAP1, STOML2, TAL1, TBPL1,
TFPI2, TIMM9, TLK1, TLR4, TM4SF1, TMEM14B, TMEM47, TMOD3, TMSB15A, TNFSF10, TPGS2, TPM4, TPX2, TSPAN6, TSPYL5, TXNDC9, UBE2D1, UBE2E3, UCHL1, VAV3, VRK1, VTCN1, YIPF5, ZNHIT3

Down-regulated or lower (243):
MAOB, CTSL, LYPD3, COL21A1, HEY1, LAP3, PPIB, FAM13B, PLEKHA5, SNX1, SLIT2, MLPH, SLC6A8, SQSTM1, DNAJB9, FOXJ3, COBL, LTBP3, SRRM2, FNBP1, CFH, ACOT9, SPSB3, RAP2B, EHD3,
SLC7A5, CLEC11A, ABCA2, PAN2, ISG20, CSAD, NOTCH2NLA, WSB1, EPS8, SNRNP70, PTCH1, OGT, OLFML2A, SOD3, DCLK1, HMOX1, DDX3X, RBM34, NAV2, IRS2, SLC30A1, TBX3, TUBB2B, SNAP25, DNAJB6,
BTG1, FUS, CEACAM5, TARP, TMT1A, NPDC1, GOLGA8H, ZIC1, PLPP2, CDIPT, SPP1, SLC38A1, WASHC4, RBM6, PILRB, FGF9, IRF7, ABCC5, MEST, FN1, FKBP11, HSPA5, L1CAM, MED13L, FBXW12,
CCN2, RAB29, HNRNPM, CDV3, TFF1, CFD, CAPRIN2, LPCAT1, PLK2, PEG10, CREB1, FBP1, JMJD1C, RMND5A, MAP7, TSC22D1, GOLGA8A, NMNAT2, NDRG1, KCNN2, ACAT1, DNAJA3, ZNF83, SIK1, PIEZO2,
DLD, WDR45, CHGB, ATXN7, MTUS1, RNH1, NKTR, LTBP4, NVL, LRP4, CCNL1, COL16A1, BSDC1, IGF2R, NPIPB3, TCTA, CXCL2, DUSP5, REEP1, CEP350, CLASRP, LAMP5, LY6E, DNAJC12, SLC17A9,
KRT8, VPS37B, CXCL8, HERC1, PWP1, CYB5R2, MFAP2, NME3, ADGRG2, ITGA7, HOXC6, BMP7, FNBP4, TSPAN7, RTN4, HSPA8, TACC2, NR2C1, ZNF160, FZD2, CCNL2, NR2F6, PTGDS, NELL2, COL14A1,
STK10, PCSK5, MATN2, GAL, OLFM1, MXI1, ZMIZ1, MX1, PPT2, PODXL, NLGN4X, PLIN2, RABAC1, SEZ6L2, SPOCK2, CPT1A, ITM2C, GAS6, CXCL12, SYT1, EEF1A2, SPEN, ASS1, AKAP8L, CPVL,
DNAJB2, ISCU, SPRY4, ZNF721, VPS13C, ITGB5, ACADVL, IFI27, ACKR3, SDCBP, TNNT1, NBPF10, NCALD, IFI6, RTN2, RPL10, SPON2, STMN2, SIDT2, LAMP1, CD81, MICALL2, ZDHHC11, DST, BRD2,
SLC25A6, STUB1, TUBA1A, MACF1, NCOR2, PNISR, IL7R, APOD, TOB1, NPIPA1, PDLIM3, AQP3, RGS5, LUC7L, OPN3, ERBB2, ZNF586, BST2, AEBP1, PLXND1, CYBA, HSPB8, PTN, SCGB2A2, AHNAK,
ITIH5, ATP1A2, ADCY9, GREM1, TENT4A, FGFR1, ALG13, THAP11, HTATIP2, RGS2, JCHAIN, SLC38A2, HNRNPA1, PLAAT3, RSRP1, SERPINA5, LGALS3BP, COL6A2

Gene set: Varenicline
